Gene list: BRD-K15166186_TL_HRAS27 BRD-K15166186_VCAP_6.0_h_10.0_um
Species: Homo sapiens
Database: Harmonizome dataset LINCS L1000 CMAP Signatures of Differentially Expressed Genes for Small Molecules
Set type: small molecule perturbation
Association: gene-small molecule associations by differential expression of gene following small molecule perturbation
Measurement: gene expression by L1000 assay

Increased expression (43):
1060P11.3, ADM, ATF3, BTG2, CD163, CDKN1A, DDIT4, DHCR7, DNAJB1, DST, DUSP1, FADS1, FOSB, FOXO3, GABARAPL1, HMGCS1, HMOX1, HSPA1A, HSPA6, IDI1, INSIG1, JUN, JUNB, JUND, KDM3A,
LDLR, MAFB, MAGEA3, MAGEA6, MSMO1, NLGN4X, NR4A1, PFKFB3, PPP1R15A, SCD, SEL1L3, SIK1, SLC12A2, SLC2A3, SLC39A8, SOX4, SQLE, ZFP36

Decreased expression (13):
S100A6, CLEC2B, FLRT2, IFI6, SCGB2A1, ARMCX2, CNN3, SERPINE2, GSTM3, ATP6V1D, MYL9, FST, THY1
